Sex-Biased Nzb F1 Lupus-Like GSE140277 1
Mus musculus, Enrichr library RNAseq Automatic GEO Signatures Mouse

Study: GSE140277
Set type: genes differentially expressed between conditions of a GEO RNA-seq study

Up-regulated or higher (250):
1700048O20Rik, Acot9, Acss2, Adam19, Aldh18a1, Aldh1l2, Alpk1, Ano6, Apobec1, Arhgef3, Arhgef4, Arpc5l, Arrdc3, Arsb, Asb18, Asns, Atf3, Atp5if1, Atp6v1d, Atxn10, Avpr1a, AW011738, Bbs10, BC017643, Bcl2a1b,
Bco2, Bend4, C1ra, Capsl, Cd180, Cd244a, Cd83, Cdkn2b, Cenpo, Chac1, Chd9, Clcn6, Cnbd2, Csprs, Ctla4, Ctsh, Cyb5r2, Cyp2d22, Cyp51, D2hgdh, Dbi, Ddx3y, Dele1, Dexi, Dnase1l3,
Dpysl2, Dynlt1f, Ehd3, Eif2s3y, Elovl6, Erich6, Evi2a, Evi2b, Fads1, Fads2, Fbxw17, Fcer2a, Fdft1, Fhod1, Fkbp11, Gal3st4, Gbp2, Gcsam, Gdpd3, GM10025, GM10478, Gm12918, Gm13680, Gm13736, Gm14308,
Gm15452, Gm17082, Gm20696, Gm2427, Gm2619, Gm2635, Gm2810, Gm28437, Gm37988, Gm4017, Gm5879, Gm6161, Gm6525, Gm7332, Gm8234, Gm9251, Gm9742, Gpt2, Grk3, Grm6, Gstt2, Gstt3, Gvin-ps2, H2-K1, H2-Q4,
H2-Q6, H2-Q7, H2bc4, Hmgb1-ps8, Hsh2d, Hspb6, Idh1, Ifi203, Ifi27, Ifit1, Ifitm3, Ift81, Ighd, Il16, Il17ra, Il18, Insm1, Katnal2, Kazn, Kdm5d, Khnyn, Lars2, Ldhb, Lipg, Lpin1,
Sap25, Lrrc9, Lss, Lxn, Mcc, Miga1, Milr1, Mlxip, Mndal, Moap1, Ms4a4c, Msmo1, Mthfd2, Mthfs, Mtmr3, Mturn, Mx2, Mylip, Nab2, Narf, Ncf1, Nfe2l1, Niban1, Nlrc3, Nlrp1b,
Nr4a1, Nsdhl, Nub1, Nudt6, Oas1a, Orai1, Otud5, Parp16, Parp8, Pck2, Pcsk9, Pex39, Phf10, Pias3, Pigv, Pih1d2, Plcl2, Pm20d1, Pnrc1, Ppp1r2-ps4, Psat1, Psme2b, Psph, Pxk, Pycr1,
Rdh11, Reep1, Rftn2, Rgl1, Rgs13, Rgs2, Rhbdl3, Ripk2, Rnf213, Rnpep, RP23-453P1.2, RP24-545I11.1, Rpl39-ps1, Rpl9-ps6, Rps4x-ps, S100a10, S100a11, Samhd1, Scd2, Scimp, Scn8a, Scpep1, Sell, Siae, Siah2,
Sil1, Slc1a4, Slc1a5, Slc25a2, Slc43a1, Slc46a3, Slc7a3, Slfn5, Smim14, Acat2, Sord, Spa17, Spaca1, Spata6, Sqle, Add1, Stat2, Stxbp3-ps, Susd1, Svip, Synj2, Sytl3, Tap1, Tespa1, Tgtp1,
Tmem129, Tnfrsf19, Tnip3, Tpmt, Trib3, Trim65, Trp53inp2, Tsc22d3, Tspyl4, Ttll1, Tuba1a, Uap1l1, Ugt3a1, Usp18, Usp3, Uty, Vegfa, Vegfc, Xaf1, Zc3h12d, Zfp318, Zfp446, Zfp811, Zfp866, Zfp983

Down-regulated or lower (250):
2510009E07Rik, 3300002I08Rik, Abcb1a, Abhd12b, AC125149.2, Ccr9, Acyp2, Adgre1, Adgrl3, Aebp2, Ahcyl2, Ahnak, Ahr, Alg10, Alkbh8, Mak, Amot, Ankrd34b, Anxa4, App, Aqp3, Aqp7, Arhgef11, Arhgef33, Arid3a,
Atrnl1, B3gat2, BC064078, Bend3, Bhlhe41, Bmpr2, Brdt, Capn2, Cask, Catsper4, Ccnb1ip1, Ccr5, Cd24a, Cd3d, Cd86, Cdh17, Cdk14, Cep126, Cep76, Cert1, Ckap4, Clca3a2, Clec4a1, Clec4n, Cpox,
Ctif, Cxcl13, Dclre1a, Dcun1d4, Ddx3x, Cr2, Dhx9, Dmd, Dnajc12, Dph6, Dse, Dst, Dusp4, Eda, Efhd2, Ehbp1, Eid3, Eif2s3x, Elf5, Ell2, Emb, Endod1, Enoph1, Epn2, Fam199x,
Fam98a, Fam98b, Fgl2, Fktn, Fndc3b, Fosl2, Frk, Fyb1, G3bp1, Galnt2, Gclc, Gclm, Gimap4, GM10038, GM10718, Gm14410, Gm14434, Gm16464, Gm16867, GM21967, Gm26992, Gm28439, Gm3755, Gm44511, Gm5801,
Gm8121, Gm8186, Gpm6a, Gpr34, Gpr55, Gpr82, Greb1l, Gucy1b1, H2-Eb2, Hepacam2, Hes1, Cpd, Hs2st1, Id2, Ighv4-1, Ighv6-3, Igsf6, Irf4, Itm2a, Itpr2, Jchain, Junb, Elk3, Kctd14, Kdm6a,
Kdm6b, Klhl2, Klhl23, Lgalsl, Lilrb4b, Lin54, Lmo7, Lnpep, Lpar4, Lrch2, Lrrc2, Lrrn3, Lysmd2, Lyz2, Mapk6, Mc1r, Met, Mfsd2a, Mgat4a, Mid2, Mlf1, Mpc1, Pfn2, Mpzl2, Msr1,
Mtln, Myof, Naip2, Naip5, Nebl, Nes, Neto2, Nhlrc2, Nipa1, Npffr1, Nudt4, P2ry10b, Pacsin2, Pbdc1, Pcdh10, Pcdhb14, Pde8a, Pid1, Plpp3, Pls3, Pmepa1, Polr2d, Polr3e, Ppard, Ppp4r4,
Prdm1, Prg4, Prkaa2, Prkab2, Prkar2a, Pkd2, Ptpn12, Ptpn22, Pwwp3b, Rara, Rasal2, Rasgrf2, Rbm41, Rnf11, Rnf128, Rnf149, Rnf217, Rnf43, RP23-355I5.3, Rpp40, Rps9, Rragb, Scamp1, Scel, Sema6d,
Spic, Sirpa, Sirt3, Skil, Slc23a2, Slc29a3, Slc35a3, Slc40a1, Slc44a1, Smurf2, Specc1, Spry2, Sqor, St6galnac3, Stk39, Ston1, Strip2, Tbc1d12, Tbc1d9, Tbl1xr1, Tent5c, Tent5d, Tet2, Tfpi, Thnsl2,
Tmeff1, Tmem14a, Tmem158, Tmem245, Tmem267, Tmsb15b1, Tmtc2, Tmtc3, Tnfsf11, Tox, Trip11, Txnrd1, Ube2e2, Ube2g1, Ubxn2b, Vamp7, Zbtb38, Zcchc10, Zfp109, Zfp11, Zfp568, Zfp600, Zfp991, Znhit3, Znrf3
